Organism: Homo sapiens
Source: Harmonizome dataset CMAP Signatures of Differentially Expressed Genes for Small Molecules
Set type: small molecule perturbation
Association: gene-small molecule associations by differential expression of gene following small molecule perturbation
Measurement: gene expression by microarray

Increased expression (99):
- ELAC2 (elaC ribonuclease Z 2)
- ZSCAN32 (zinc finger and SCAN domain containing 32)
- ATP2B2 (ATPase plasma membrane Ca2+ transporting 2)
- ARNT (aryl hydrocarbon receptor nuclear translocator)
- TMEM259 (transmembrane protein 259)
- DCT (dopachrome tautomerase)
- GPR17 (G protein-coupled receptor 17)
- SLAMF7 (SLAM family member 7)
- SMO (smoothened, frizzled class receptor)
- INKA2 (inka box actin regulator 2)
- DRD2 (dopamine receptor D2)
- TLE4 (TLE family member 4, transcriptional corepressor)
- SPRED2 (sprouty related EVH1 domain containing 2)
- CEACAM3 (CEA cell adhesion molecule 3)
- NEBL (nebulette)
- NAB2 (NGFI-A binding protein 2)
- FMNL1 (formin like 1)
- ARC (activity regulated cytoskeleton associated protein)
- TGM4 (transglutaminase 4)
- KRTAP2-4 (keratin associated protein 2-4)
- A4GNT (alpha-1,4-N-acetylglucosaminyltransferase)
- NR4A2 (nuclear receptor subfamily 4 group A member 2)
- ONECUT2 (one cut homeobox 2)
- VPS13A (vacuolar protein sorting 13 homolog A)
- RPL23AP53 (ribosomal protein L23a pseudogene 53)
- AJAP1 (adherens junctions associated protein 1)
- ITPR3 (inositol 1,4,5-trisphosphate receptor type 3)
- HFE (homeostatic iron regulator)
- SRRT (serrate, RNA effector molecule)
- OR1G1 (olfactory receptor family 1 subfamily G member 1)
- REEP2 (receptor accessory protein 2)
- DCLK2 (doublecortin like kinase 2)
- MBL1P (mannose binding lectin 1, pseudogene)
- SLC12A4 (solute carrier family 12 member 4)
- RGS12 (regulator of G protein signaling 12)
- FUT6 (fucosyltransferase 6)
- HCFC1 (host cell factor C1)
- SMAD6 (SMAD family member 6)
- ANGPTL2 (angiopoietin like 2)
- SLC25A30 (solute carrier family 25 member 30)
- ZBTB7A (zinc finger and BTB domain containing 7A)
- MAK (male germ cell associated kinase)
- LINC00472 (long independently transcribed non-coding RNA 472)
- HRH4 (histamine receptor H4)
- BBC3 (BCL2 binding component 3)
- NUDT7 (nudix hydrolase 7)
- ACTN2 (actinin alpha 2)
- KHK (ketohexokinase)
- SLCO1A2 (solute carrier organic anion transporter family member 1A2)
- PTPN21 (protein tyrosine phosphatase non-receptor type 21)
- THBD (thrombomodulin)
- ARHGAP28 (Rho GTPase activating protein 28)
- SNTB2 (syntrophin beta 2)
- PROZ (protein Z, vitamin K dependent plasma glycoprotein)
- TLE1 (TLE family member 1, transcriptional corepressor)
- EFCAB6 (EF-hand calcium binding domain 6)
- SLC30A5 (solute carrier family 30 member 5)
- ARHGEF17 (Rho guanine nucleotide exchange factor 17)
- ATP1A3 (ATPase Na+/K+ transporting subunit alpha 3)
- PRB1 (proline rich protein BstNI subfamily 1)
- ENTREP1 (endosomal transmembrane epsin interactor 1)
- AADAC (arylacetamide deacetylase)
- SCN10A (sodium voltage-gated channel alpha subunit 10)
- SLC7A7 (solute carrier family 7 member 7)
- CD6 (CD6 molecule)
- NDUFAF5 (NADH:ubiquinone oxidoreductase complex assembly factor 5)
- BMP2 (bone morphogenetic protein 2)
- PLAG1 (PLAG1 zinc finger)
- MUC3A (mucin 3A, cell surface associated)
- ST3GAL6 (ST3 beta-galactoside alpha-2,3-sialyltransferase 6)
- SRF (serum response factor)
- OSBP2 (oxysterol binding protein 2)
- SLCO2A1 (solute carrier organic anion transporter family member 2A1)
- FLI1 (Fli-1 proto-oncogene, ETS transcription factor)
- DYNC1LI2 (dynein cytoplasmic 1 light intermediate chain 2)
- RIMS3 (regulating synaptic membrane exocytosis 3)
- CEBPD (CCAAT enhancer binding protein delta)
- IRF4 (interferon regulatory factor 4)
- LILRB3 (leukocyte immunoglobulin like receptor B3)
- PTPRB (protein tyrosine phosphatase receptor type B)
- CCL24 (C-C motif chemokine ligand 24)
- CEBPA (CCAAT enhancer binding protein alpha)
- TADA3 (transcriptional adaptor 3)
- A4GALT (alpha 1,4-galactosyltransferase (P1PK blood group))
- CLDN10 (claudin 10)
- GRM2 (glutamate metabotropic receptor 2)
- SRC (SRC proto-oncogene, non-receptor tyrosine kinase)
- STS (steroid sulfatase)
- MYL11 (myosin light chain 11)
- DMRT1 (doublesex and mab-3 related transcription factor 1)
- BTG2 (BTG anti-proliferation factor 2)
- VCL (vinculin)
- CST4 (cystatin S)
- RUNDC3A (RUN domain containing 3A)
- RIF1 (replication timing regulatory factor 1)
- ITGB1 (integrin subunit beta 1)
- CYP3A5 (cytochrome P450 family 3 subfamily A member 5)
- CLPS (colipase)
- MARK2 (microtubule affinity regulating kinase 2)

Decreased expression (99):
- H2AJ (H2A.J histone)
- LOC257152
- HDAC5 (histone deacetylase 5)
- MOCS3 (molybdenum cofactor synthesis 3)
- PHC1 (polyhomeotic homolog 1)
- IL22 (interleukin 22)
- SEC61A2 (SEC61 translocon subunit alpha 2)
- CCDC85C (coiled-coil domain containing 85C)
- POMT2 (protein O-mannosyltransferase 2)
- MGAT4A (alpha-1,3-mannosyl-glycoprotein 4-beta-N-acetylglucosaminyltransferase A)
- CATSPERZ (catsper channel auxiliary subunit zeta)
- ANP32A-IT1 (ANP32A intronic transcript 1)
- ALPK1 (alpha kinase 1)
- BIK (BCL2 interacting killer)
- FAM184A (family with sequence similarity 184 member A)
- BICC1 (BicC family RNA binding protein 1)
- KLHL25 (kelch like family member 25)
- ZNF219 (zinc finger protein 219)
- PRF1 (perforin 1)
- ZNF768 (zinc finger protein 768)
- ZNF667 (zinc finger protein 667)
- ME3 (malic enzyme 3)
- DRC4 (dynein regulatory complex subunit 4)
- NABP1 (nucleic acid binding protein 1)
- FURIN (furin, paired basic amino acid cleaving enzyme)
- THNSL1 (threonine synthase like 1)
- PDGFRL (platelet derived growth factor receptor like)
- ZW10 (zw10 kinetochore protein)
- ATG2B (autophagy related 2B)
- ERCC4 (ERCC excision repair 4, endonuclease catalytic subunit)
- TM7SF2 (transmembrane 7 superfamily member 2)
- CENPO (centromere protein O)
- PIK3R2 (phosphoinositide-3-kinase regulatory subunit 2)
- MTMR11 (myotubularin related protein 11)
- STX17 (syntaxin 17)
- LRP4 (LDL receptor related protein 4)
- B3GALT4 (beta-1,3-galactosyltransferase 4)
- APH1B (aph-1B gamma-secretase subunit)
- PLCG2 (phospholipase C gamma 2)
- ASPSCR1 (ASPSCR1 tether for SLC2A4, UBX domain containing)
- PRR14L (proline rich 14 like)
- ANKH (ANKH inorganic pyrophosphate transport regulator)
- KLF11 (KLF transcription factor 11)
- SH3BGR (SH3 domain binding glutamate rich protein)
- NDRG4 (NDRG family member 4)
- NECAP2 (NECAP endocytosis associated 2)
- ARHGEF28 (Rho guanine nucleotide exchange factor 28)
- ZNF639 (zinc finger protein 639)
- CYP27B1 (cytochrome P450 family 27 subfamily B member 1)
- C1R (complement C1r)
- SLC38A10 (solute carrier family 38 member 10)
- ORC1 (origin recognition complex subunit 1)
- PLAC8 (placenta associated 8)
- HDHD3 (haloacid dehalogenase like hydrolase domain containing 3)
- HOXC5 (homeobox C5)
- GLS2 (glutaminase 2)
- EMP3 (epithelial membrane protein 3 (MAM blood group))
- KLC2 (kinesin light chain 2)
- FAM204A (family with sequence similarity 204 member A)
- ZNF76 (zinc finger protein 76)
- GUSBP3 (GUSB pseudogene 3)
- NTHL1 (nth like DNA glycosylase 1)
- ERF (ETS2 repressor factor)
- LMTK1 (lemur tail kinase 1)
- PLXNB3 (plexin B3)
- RAD54L2 (RAD54 like 2)
- MAGEA6 (MAGE family member A6)
- DBNDD1 (dysbindin domain containing 1)
- FAAP100 (FA core complex associated protein 100)
- TPCN1 (two pore segment channel 1)
- NDP (norrin cystine knot growth factor NDP)
- KIAA0232 (KIAA0232)
- ZNF492 (zinc finger protein 492)
- FUZ (fuzzy planar cell polarity protein)
- ATP7B (ATPase copper transporting beta)
- CHMP6 (charged multivesicular body protein 6)
- MFGE8 (milk fat globule EGF and factor V/VIII domain containing)
- FAM50B (family with sequence similarity 50 member B)
- RPL10L (ribosomal protein L10 like)
- FANCF (FA complementation group F)
- NSUN6 (NOP2/Sun RNA methyltransferase 6)
- SERPINI1 (serpin family I member 1)
- XPNPEP3 (X-prolyl aminopeptidase 3)
- ALKBH4 (alkB homolog 4, lysine demethylase)
- TRMT2A (tRNA methyltransferase 2A)
- POLA2 (DNA polymerase alpha 2, accessory subunit)
- FBRS (fibrosin)
- GAMT (guanidinoacetate N-methyltransferase)
- PLEKHF1 (pleckstrin homology and FYVE domain containing 1)
- DNAL4 (dynein axonemal light chain 4)
- RHOBTB2 (Rho related BTB domain containing 2)
- CNPY3 (canopy FGF signaling regulator 3)
- POLL (DNA polymerase lambda)
- FSD1 (fibronectin type III and SPRY domain containing 1)
- YY2 (YY2 transcription factor)
- KCNN1 (potassium calcium-activated channel subfamily N member 1)
- TNFSF12 (TNF superfamily member 12)
- WDR25 (WD repeat domain 25)
- H3C7 (H3 clustered histone 7)

Gene set: bromopride-4278
